Gene set: BRD-K28510065
Species: Homo sapiens
Database: Harmonizome dataset LINCS L1000 CMAP Chemical Perturbation Consensus Signatures
Set type: small molecule perturbation
Association: gene-small molecule associations by differential expression of gene following small molecule perturbation
Measurement: gene expression by L1000 assay

Increased expression (446):
CD19, SHB, PROP1, PAX5, CIAO3, POPDC3, NEDD4L, CACNG1, FSD1, KIR2DL1, HPX, AMBN, TSPAN32, FGR, PXN, FOXN1, KIR3DL1, KCNJ1, COLEC12, FES, AQP6, CD22, CARD14, ACAT2, MYBPH,
NOX1, TAPT1, CNPY3, ITGAX, CACNA2D2, MELTF, PIK3R5, ATP5MC1, FRS3, ACTN2, GFOD1, TCL1A, C1orf105, TSPAN8, APOBEC2, TEX28, S1PR4, CRYM, RGS14, CD48, RXRG, MYL11, GPR35, TM9SF4, KAZALD1,
TSN, NCAPD2, KIR3DL3, ADRB1, DLX4, FGGY, NEUROD4, LINC03124, NPPA, HOXB1, POP1, B4GALNT1, MYOT, HOXB13, SCTR, RSPH6A, HS3ST2, HIPK2, RARA, DENND1C, ACR, PFKFB4, CAV3, GNG13, GRM4,
SIM2, FGF6, RPL3L, AMHR2, FCMR, CTNNA3, CD302, NRGN, ATP2A1, CACNB4, SLC66A1, DOK3, GNMT, TBXAS1, PGAP4, GRPR, ZNF771, ART1, KLHL41, MYF6, CSRP3, TP73, PLPPR1, CNTN2, ZNF395,
DCAF4, SCN3B, SIX1, AKAP12, FNDC8, NFE2L3, DUSP13B, MAGEA10, MTSS1, SOCS2, SIX3, SLC35D2, OR1A1, PCYOX1L, ST8SIA3, GLCE, AKAP6, GCGR, ATP2B2, BPIFA1, TRHR, CPN1, CR2, CLDN14, SSTR4,
TAAR5, PYCR1, BEST1, ABCA4, MAP3K10, TAGLN3, CCKAR, DSCAM, CYP1A1, MARK4, MYBPC1, MYCNOS, PCSK6, WDR91, EMC1, SLC26A4, STX10, SSX3, MED12, ZNF778, BFSP2, C8A, CLEC1A, KRT83, MED4,
SMPX, AMPD1, ITIH4, SEMA4F, CAPN3, IL36A, CACNA1S, KCNE2, ERN2, KRT33B, SLC16A3, DCSTAMP, TNNT3, PYGM, ATXN8OS, CLCNKB, HTR1B, BFSP1, CD40LG, ADORA2B, NT5DC3, PRPH2, EPHB2, C1QL1, CYP2E1,
RARB, DAPK2, CDC14B, PRSS22, GHRH, CHRNA4, SLC12A8, ARHGDIG, POLR1E, LILRB3, SEMA7A, HCFC1R1, KCNC1, TLX1, ENO3, AGL, NOS1, KANSL3, VPREB3, CPN2, PTDSS1, NEK3, PRAMEF11, CBFA2T2, C5,
MYH7, EMX1, HABP4, TFAP2B, ALG12, MGMT, TRPM6, PRRG3, TNNI3K, SUSD5, GRK4, CBFB, KRTAP1-3, GFRA1, SNHG32, TBL2, KPNA3, DLX6, S1PR5, GADD45G, KCNMA1, LRTM1, NAA80, CKM, SPATS2,
MYBPC2, HSPB3, MYH3, OR1D2, RLN1, MYOM1, SLC6A4, RAI14, NME8, ANGPTL2, CHRND, MAP3K19, MEPE, HHAT, GPR3, ZNRF4, SLC22A14, HSDL2, TBXT, H2AP, TLL2, GABRB2, TDRD3, NTSR1, OTOF,
ARTN, TNR, AKAP5, HTR5A, GNAL, ZDHHC14, C8B, KCNA2, DPEP2, GP2, NKX3-1, CDH16, NENF, C11orf21, TPSD1, PSTPIP1, FLNC, PTPRT, RETREG1, TPM3, SMAD9, ELMO1, EMILIN2, FZD9, BIN2,
NMT2, CYP2D7, MUC5B, OR51E2, DOCK2, PFDN2, OAZ3, SOX9, PLA2G10, RAPGEF3, WNT16, CDX2, CLUL1, CNGB3, NCR2, PRB4, KLK11, FURIN, EFHD2, EN2, HNF1B, PHAF1, CD52, SMARCC1, MGAT5,
OCA2, ITIH1, SCNN1B, OR7A5, TP53TG5, PLCB2, RAB40B, FCGR2B, MKRN2, DHPS, SRR, ABO, PRR14, GNE, UXT, GAS8-AS1, MSMB, GPSM3, DNMBP, MYH4, PLA2G2A, YBX2, SLC19A4P, EVI5, CD37,
HLA-DPA1, SOCS7, ANGPTL8, ZNF324B, TNFRSF1B, FCER2, ADAMTS12, DLL3, ADAM20, PHACTR1, COLQ, TSPY1, SOX21, TRPV4, CSH1, ENTPD6, G0S2, ATP2C2, HAPLN2, NLRP1, KIR2DS4, MBTPS1, CNTFR, SMARCA1, LSAMP,
RAMP2, MUC4, UBOX5, DTX2, XKR8, SEC14L2, VWA7, MYL2, DMBT1, NPFFR1, SLC5A5, YIPF2, CASQ2, GJA8, GRIN1, TNFRSF13B, SLN, TNFSF14, INKA2, ITGB6, ALLC, MYH8, OLFM1, GPR31, KLRF1,
MS4A1, CCL24, ARHGAP28, NT5M, SYNE3, EDAR, BSPRY, AP2B1, PNMT, ZNF76, GH2, FZD8, RORC, GABRA3, NOS3, MYBPC3, OBP2A, TRPV2, GLRA2, SIGLEC9, TMC5, CEACAM5, FOXI1, LIF, KANK3,
ACSL4, ALDH1A3, DCTN1, GCNT4, BMP10, SEMA4G, DDX3Y, PYGO1, DCBLD2, PDE1B, PCCA, CLSTN2, PLEKHF1, INO80D, ACAP1, SDC2, NPPC, GRP, CBX2, MAL, SMCP, IL16, KCNC4, HOXD10, CREB3L1,
PLA2G6, CD33, F11, SEMA3G, DDX39A, FAT1, CPNE7, C11orf16, FRMD4A, TREML2, PXMP4, ARHGEF28, SLC25A30, FOXP3, RDH16, CD79B, TBC1D2, SLC14A2, GPR68, KAT8, KCNQ1DN

Decreased expression (260):
MAPK9 UBE2J1 MFGE8 CDH12 ARID4B RBM34 TSPYL4 TMEM47 MDFIC RORB ZNF135 PNISR ZNF232 CHGB GAREM1 TFAP2C PIN1 DSE SYNCRIP TFB2M CFLAR UBE3B SEC61G MINDY2 HEPH
ZNF667 MEST PTGER4 DDO SMG1 ASTN1 TSC22D2 FAIM GNPDA1 UNC45A TOGARAM1 CNR1 TTYH1 TPBG PAWR SFT2D2 CEP83 GOLPH3L FKRP MCUR1 CYP11B1 MT1F RHD DNAJC6 SKIL
NDUFAF7 ADA ZKSCAN5 SPINK2 PLIN4 EDIL3 RPL28 CCSER2 ABCD2 RPS24 INPP4A FUT9 PIGG ITFG1 GDPD2 PLCH1 SMYD3 FBLN5 ZNF419 GRAMD2B INAVA TRIM27 RAVER2 APOBEC1 UFL1
GBA3 ZNF292 KRT7 ZNF770 SLC30A1 ACE2 NDUFB4 RAB21 RNF14 ZZEF1 RBKS PCDHA2 ISG20L2 PIH1D1 LGR4 HPGD MTTP DIO2 WAPL CITED2 COX6A1 NAA40 UTP3 ARFGEF1 ZNF432
ZNF512B ZNF696 PEX13 MYO1E SAP30L PELO TNFRSF21 CNOT8 ATAD2B PCMT1 TIAM2 ZNF165 WHR1 ARPC1A MGAT4C PARP6 QPCT ZNF426 DIDO1 SFXN3 GYPE PPP2R2B ZNF345 POLR3C FAM193A
EFNA1 GPRASP1 CEP162 GYPA RAB5A WASL DYNC2H1 USP8 NME7 MAN2A1 JTB ZNF711 KCNN2 DDX5 CLK4 EML1 HELLS B4GALT4 KHDC4 OLAH DOK5 AHI1 AKR1A1 ZNF362 CNGB1
RASA4 DSC2 TRIP4 PWAR5 JAK2 APC NDNF SNHG20 SLC33A1 NUP62CL ICE1 TRAF6 TMEM267 ZNF140 QPRT TMF1 RHCE SOX3 CERK HAND2-AS1 ZNF484 MRPL33 CYTH2 BBOX1 SLC25A37
ZNF211 IL12A SMPDL3A ARPC5L MZF1 FCGR1A AKAP7 EDEM3 RASSF2 FLAD1 MROH9 XIAP HOXA5 ARGLU1 NUCB2 CACYBP HEATR3 STAT6 SEMA6D ZBTB3 DSP PRKCA GDPD5 HCCS PIK3CG
TRIM52 TUBGCP5 VSIG10 TPD52L2 RBM12B SLC61A1 EFNB2 NDUFV1 VEZT RPS18 ELF5 CYLC1 MAML1 SSR1 FNTA HILPDA VRK3 C1S EDRF1 NXT2 ABHD18 RB1CC1 DNAJC15 SERPINI2 NPR3
KCNMB1 CFAP43 RPL11 NDUFS7 YOD1 DENND1B SEMA6A HEY2 RNF4 ABHD17B PRKAB2 KPNA4 FABP6 GGPS1 IL6R CDH2 PPA1 PPP1R12A CDC34 ATR ZNF354A DBR1 TAGLN COX7A2 GSTK1
ZNF224 ENPEP KIF16B MYO6 PIWIL2 CYP21A2 FAXDC2 ARAP2 TNFSF10 ATG3
